BRD-K25304254
Homo sapiens, Harmonizome dataset LINCS L1000 CMAP Chemical Perturbation Consensus Signatures

Set type: small molecule perturbation
Association: gene-small molecule associations by differential expression of gene following small molecule perturbation
Measurement: gene expression by L1000 assay

Increased expression (111):
- RAC2 (Rac family small GTPase 2)
- HOXC11 (homeobox C11)
- SKAP1 (src kinase associated phosphoprotein 1)
- XIC (X chromosome inactivation center)
- PRUNE1 (prune exopolyphosphatase 1)
- TNFSF8 (TNF superfamily member 8)
- TESPA1 (thymocyte expressed, positive selection associated 1)
- CCR8 (C-C motif chemokine receptor 8)
- ANO3 (anoctamin 3)
- DDO (D-aspartate oxidase)
- CDON (cell adhesion associated, oncogene regulated)
- DNM1 (dynamin 1)
- ACAP1 (ArfGAP with coiled-coil, ankyrin repeat and PH domains 1)
- RFC2 (replication factor C subunit 2)
- CDK6 (cyclin dependent kinase 6)
- PPIL6 (peptidylprolyl isomerase like 6)
- CD40LG (CD40 ligand)
- FRMD1 (FERM domain containing 1)
- MSC (musculin)
- RGS14 (regulator of G protein signaling 14)
- EPHB6 (EPH receptor B6)
- TMEM53 (transmembrane protein 53)
- HTR1B (5-hydroxytryptamine receptor 1B)
- IL2RG (interleukin 2 receptor subunit gamma)
- DGCR11 (DiGeorge syndrome critical region gene 11)
- NRGN (neurogranin)
- TULP1 (TUB like protein 1)
- ARPP21 (cAMP regulated phosphoprotein 21)
- SLC38A12 (solute carrier family 38 member 12)
- SOCS7 (suppressor of cytokine signaling 7)
- GRK1 (G protein-coupled receptor kinase 1)
- CTF1 (cardiotrophin 1)
- LGALS8 (galectin 8)
- KRT9 (keratin 9)
- E2F2 (E2F transcription factor 2)
- SLC12A6 (solute carrier family 12 member 6)
- ABCB9 (ATP binding cassette subfamily B member 9)
- NDUFS1 (NADH:ubiquinone oxidoreductase core subunit S1)
- KLHL11 (kelch like family member 11)
- CORT (cortistatin)
- TIMP1 (TIMP metallopeptidase inhibitor 1)
- IL18BP (interleukin 18 binding protein)
- TMEM187 (transmembrane protein 187)
- RFX5 (regulatory factor X5)
- CD82 (CD82 molecule)
- NFATC3 (nuclear factor of activated T cells 3)
- GGTLC2 (gamma-glutamyltransferase light chain 2)
- PPP3CA (protein phosphatase 3 catalytic subunit alpha)
- SCRN1 (secernin 1)
- CRTC1 (CREB regulated transcription coactivator 1)
- KCNJ4 (potassium inwardly rectifying channel subfamily J member 4)
- CAMK4 (calcium/calmodulin dependent protein kinase IV)
- GRAP2 (GRB2 related adaptor protein 2)
- ADCY8 (adenylate cyclase 8)
- CARMIL1 (capping protein regulator and myosin 1 linker 1)
- TICAM1 (TIR domain containing adaptor molecule 1)
- MINDY1 (MINDY lysine 48 deubiquitinase 1)
- NCR3 (natural cytotoxicity triggering receptor 3)
- HSPA1L (heat shock protein family A (Hsp70) member 1 like)
- CYBC1 (cytochrome b-245 chaperone 1)
- CROT (carnitine O-octanoyltransferase)
- GABRA2 (gamma-aminobutyric acid type A receptor subunit alpha2)
- PAX2 (paired box 2)
- IGF2-AS (IGF2 antisense RNA)
- NHEJ1 (non-homologous end joining factor 1)
- ATP2B1 (ATPase plasma membrane Ca2+ transporting 1)
- MAP3K1 (mitogen-activated protein kinase kinase kinase 1)
- NMT2 (N-myristoyltransferase 2)
- ETV2 (ETS variant transcription factor 2)
- RPN2 (ribophorin II)
- HDC (histidine decarboxylase)
- TINF2 (TERF1 interacting nuclear factor 2)
- GABRB2 (gamma-aminobutyric acid type A receptor subunit beta2)
- MPPE1 (metallophosphoesterase 1)
- NCDN (neurochondrin)
- IL13 (interleukin 13)
- SLC12A8 (solute carrier family 12 member 8)
- DDN (dendrin)
- GPR162 (G protein-coupled receptor 162)
- IL22RA1 (interleukin 22 receptor subunit alpha 1)
- HOXC10 (homeobox C10)
- CCL27 (C-C motif chemokine ligand 27)
- AQP4 (aquaporin 4)
- FAM110B (family with sequence similarity 110 member B)
- FOXG1 (forkhead box G1)
- FGF6 (fibroblast growth factor 6)
- CD1A (CD1a molecule)
- SCTR (secretin receptor)
- KLF15 (KLF transcription factor 15)
- TPSD1 (tryptase delta 1)
- SLC11A2 (solute carrier family 11 member 2)
- ATP8B2 (ATPase phospholipid transporting 8B2)
- PRKAG2 (protein kinase AMP-activated non-catalytic subunit gamma 2)
- PYY (peptide YY)
- GMPPA (GDP-mannose pyrophosphorylase A)
- ADORA1 (adenosine A1 receptor)
- MAT1A (methionine adenosyltransferase 1A)
- SPATS2 (spermatogenesis associated serine rich 2)
- IGHMBP2 (immunoglobulin mu DNA binding protein 2)
- OAZ3 (ornithine decarboxylase antizyme 3)
- TSC22D4 (TSC22 domain family member 4)
- MICA (MHC class I polypeptide-related sequence A)
- CYP46A1 (cytochrome P450 family 46 subfamily A member 1)
- INTS5 (integrator complex subunit 5)
- ITK (IL2 inducible T cell kinase)
- PNMA3 (PNMA family member 3)
- KISS1 (KiSS-1 metastasis suppressor)
- ACSS3 (acyl-CoA synthetase short chain family member 3)
- DPP4 (dipeptidyl peptidase 4)
- SLC24A2 (solute carrier family 24 member 2)
- CLCF1 (cardiotrophin like cytokine factor 1)

Decreased expression (85):
TNFRSF21, CEP83, KCNK3, NIPSNAP3B, CHGB, SNAP91, GATD3, THAP11, PYGL, CEP43, NR2C1, PRPF38B, ZNF426, BTBD3, INA, FOS, ZNF492, CALCB, GAPDH, ZNF667, FEM1B, MTCL1, KATNBL1, ZNF302, BICD1,
PAXBP1, SEMA6A, ADAP2, ZNF268, KARS1, ADAM23, TUBGCP5, MSL2, ADAMTS20, FERMT1, B3GALNT1, PMCH, ADRA1D, YTHDC2, NPIPB3, USP9Y, MATN2, SLC4A1AP, BAK1, KLHL29, CHFR, SPATA7, L2HGDH, HNRNPAB, POLR2I,
RET, LINC00588, USP53, PRKY, TMEM260, FCGR1A, GLCE, ZBTB6, POU4F2, CHRNB3, ZNF587, EHD3, NOS3, FANCE, RWDD3, ETS1, IFNA16, DUSP12, TAS2R10, INSM1, VRK2, NFIL3, USP32P2, MINDY2, USP49,
NKAPD1, AVIL, SLC44A1, THBD, DARS2, VPS35, POLQ, DNMT3B, SH3PXD2A, RNF125
